# Expression In Cic Mutant Spinocerebellar Ataxia 1 Mice GSE32051

Organism: Mus musculus
Source: Enrichr library HDSigDB Mouse 2021
Set type: gene signatures collected for Huntington's disease research
Resource: https://www.hdinhd.org/

Genes (17):
Cck, Rpl13a, Hmgcs2, Dusp4, Hsd11b1, Spry4, Nr1d1, Fabp7, Per2, Sergef, Mfge8, Gpx3, Per3, Cic, Fcgrt, Gpr3, Klk6

Study: GSE32051
